Organism: Homo sapiens
Source: Harmonizome dataset Tahoe Therapeutics Tahoe 100M Perturbation Atlas
Set type: drug perturbation
Association: gene-drug perturbation associations by differential expression of gene following drug perturbation
Measurement: gene expression by RNA-seq

Increased expression (100):
KRT8, KRT18, SLC2A1, EEF2, LOC112694756, SMAD3, PLEC, MYH9, MYH14, VEGFA, LMO7, NUMA1, NCOR2, EEF1G, ABTB2, RPL23, EPS8L1, CNOT12, SRRM2, ANXA11, FTH1, NONO, RPL3, TNS1, ST3GAL1,
FTL, HYOU1, TNFRSF21, SNTB1, HIVEP2, PLK2, TNIP1, TMSB10, ARHGAP23, PPP1R15A, NFE2L1, SORL1, ACTG1, HNRNPA1, LRATD2, TRAPPC9, ARGLU1, FAT1, BCL2L1, BCL3, CTBP2, NTN4, SERPINA1, TRIB1, HKDC1,
CALR, PDIA4, MLPH, PPL, MYEOV, RPL35A, ITGA3, KLF3, HDLBP, SPINT2, CCNYL1, GAREM1, MYO18A, SEMA4B, HSPA8, RPS4X, JUN, TNRC18, MYO5B, ZMIZ1, SUPT5H, CPNE1, EEF1A1, MTHFD2, MPRIP,
PRELID3B, HLA-A, MLLT6, HNRNPUL1, HLA-C, B2M, SLC1A5, RPL13A, FOSB, SLC45A4, KMT2D, PITPNC1, ARHGEF1, ARHGAP42, NIBAN2, HSD17B2, SEPTIN9, STK40, NFKBIZ, ITPR3, MINK1, NCEH1, EIF4H, COPG1, AGRN

Decreased expression (100):
TXNRD1, GAPDH, LYZ, ANXA2, NF1, PTMA, JMJD1C, GMDS, SCD, WASF2, MBNL1, GOLGA4, NAMPT, GCLC, PTK2, GARS1, SAMD12, ANKRD12, EPS8, ITPKC, TAF1D, SBF2, KMT2C, COG5, CCSER1,
PAN3, ZMYM2, PABPC1, ZBTB20, CD2AP, PATJ, ZNF292, RBM39, TRPS1, PDIA3, ARL6IP1, USP34, DIAPH2, SLC7A11, TAS2R14, RTN4, BIRC6, HMGA1, DGKH, HSPD1, NIPBL, MKI67, ANKHD1, PIK3C2A, SQSTM1,
ACACA, NECTIN2, ARID4B, MBD5, KMT2E, TMEM123, TNFRSF10B, RPS2, CDK13, ASH1L, RTN3, ZNF207, PNISR, CCNL1, MKLN1, ITGB1, ATAD2, FNIP1, BBX, VCL, TOP1, NSMCE2, TOP2A, ERBIN, THOC2,
LCORL, GSK3B, IARS1, TM9SF3, TRA2A, PUM2, FAM135A, SPAG9, PTPN12, FRY, TMTC2, PTBP3, PIAS1, HSP90AA1, RAB7A, TAX1BP1, UBE2D3, IPO7, MYO6, EIF4G2, NBEAL1, SEC31A, ANLN, RAB1A, ARHGAP26

Gene list: Riluzole hydrochloride_HT-29
Riluzole hydrochloride perturbation in HT-29 cell line (Tahoe Therapeutics)
